Organism: Rattus norvegicus
Source: Enrichr library TG GATES 2020
Set type: genes differentially expressed in rat or human cells and tissues after a compound
Resource: https://toxico.nibiohn.go.jp/english/

Genes (270):
Hsd17b2, Aldh1a1, Hdac2, Fmo5, Ankrd44, Isyna1, LOC100912093, Rmdn2, Slc9d1, Rhob, Bcl2l11, Gbp7, Ldhd, Csrp1, Sh3bp5, Pak1ip1, Ca2, Ugt2b1, Gabbr1, Mlc1, Fbxo46, Hsd11b2, Sult2a2, Crem, Prlr,
Aspg, Klf9, Hsd11b1, Cyp4a1, Gjb2, Clybl, Il33, Zmiz2, Awat1, Plbd1, Irx1, Slc10a2, Myocd, Eva1a, Cpq, Aifm2, Tp53inp2, Pck1, Pclaf, Nat8, Ca5a, Sdf2l1, Rbm39, Cux2, Mrpl50,
Foxh1, Gpat4, Rhbdf1, Agmo, Rap2c, Tfrc, Gpam, St6galnac4, Phlda3, Hnrnpa1, Enpp2, Chmp4c, Fasn, Rnf11l2, Capns1, Sesn1, St8sia3, Spsb4, Inhba, Serpina6, Lipa, Hycc2, Ugt2b34, Mdfic, Fam89a,
Fdx2, Pepd, Skil, St8sia1, Etfbkmt, Tsc22d1, Ifit2, Omd, Gsta4, Tmem252, Socs2, Prodh2, Sdc1, Nr3c1, Tmem144, Slc26a1, Sik2, Trim24, Hao2, Lyst, Xk, Slc16a10, Isg15, Sv2b, Cyp8b1,
Irf2bp2, L3hypdh, Mrps33, AMD2, Prss32, Gstm7, Ppp2r2d, Nucb2, Dnajb6, Phtf1, Bdh2, Ca3, Csad, Acsl3, Eif4ebp3, Dpy19l3, Cmtm6, Sesn2, Psmb10, Mup4l1, Abhd2, Xpnpep2, Sall1, Akr1b7, Cops9,
Zdhhc23, Cdca3, Gstk1, Thumpd1, Slc22a8, Hao1, Aldh1a7, Rxrg, Ugt2b34l1, Slc25a45, Acsl5, Arl6ip1, Arl4d, Ppp2r1b, Irs3, Ethe1, Aldh1l1, Tpst1, Sorl1, Auh, Nmnat3, Ptpdc1, Acss2, Dcun1d2, Adora2b,
Abcc3, Ppm1k, Epm2aip1, Cxcl11, Aqp9, Slc22a30, Obp3, Lbp, Serf1, Rpusd4, Wfdc21, C2h4orf46, Ildr2, Slc4a4, Nupr1, C5h1orf50, Msh3, Mknk2, MUP8, Slc17a3, Vangl1, Psat1, Plin3, Pfkfb1, Xbp1,
Cdh17, Cyp3a18, Gstp3, Lratd2, Prodh1, Poteml2, Igtp, RPS4L, Slc22a4, Tardbp, Serpina3n, Paqr7, Tgif1, Cpt1a, Ppp2r5e, Ednra, Macrod1, IRGM1, Slc9a9, Atp1b1, Selenoi, Tnfsf13, Ubash3a, Zfp189, Snap29,
Dio1, Tmem150a, Crybg2, Crym, Akr1c14, Cdc50b, Nim1k, Ddhd1, Adss1, Sec11c, Bche, Adh1c, Dab1, Acsm5, Numb, Neu2, Mfap3, Ccnb1, Zfp354a, Olr59, Apbb3, Acmsd, Duoxa1, Acsm2, Crybg3,
Abcc8, Akap8l, Il6r, Fads2, Fga, Gys2, Fabp7, Ociad2, Akr1d1, Cav2, Adh7, Fabp2, Edem1, Slc7a5, Apon, Cyp2a1, Tmem123, Nrep, Sult2a6, Lrp11, Flvcr2, Cdkn1a, Sord, Rhpn2, Srd5a1,
Elovl6, Smco4, Ablim1, Pdk4, Cdkn3, Chchd6, Rdh5, Rbm5, Slc46a1, Cdk1, Gsta3, Mis18a, Med12, Cd14, Nox4, Plaat3, Osbpl11, Siah2, Ca8, Sult1c3

Gene list: 7d FP
